# A549 DISULFIRAM 100NM 24H

Organism: Homo sapiens
Source: Enrichr library Sciplex Drug Perturbation Signatures 2025
Set type: genes differentially expressed after treatment with a drug or compound
Resource: https://jaspar.elixir.no/

Up-regulated or higher (499):
ABHD3 ABL2 ABTB3 ACIN1 ACLY ACSL3 ACTN1 ACTN4 ACTR2 ADAR AGR2 AHNAK AHNAK2 AIFM2 AKAP13 AKAP9 AKR1B10 AKR1C1 AKR1C3 ALDH3A1 ALG3 ANAPC11 ANKMY1 ANKRD17 ANTXR1
ANXA1 ANXA2 AOPEP APRT ARFGEF2 ARHGAP11B ARHGDIA ARID4B ARMC7 ARSL ASH2L ASPM ASXL1 ATAD2B ATF7IP ATP5F1B ATRX ATXN2 ATXN7L1 AZIN1 B4GALT5 BBX BCAS2 BCCIP BCL11B
BCL9L BCLAF1 BECN1 BICC1 BMP6 BMPR2 BRCA1 BRD4 BRIP1 BTAF1 C1QBP CAB39 CALM1 CALM2 CAMK2D CAMK2N1 CAMSAP2 CAPNS1 CAPZB CCAR1 CCDC18 CCDC88A CCND1 CCNT2 CD151
CD81 CDC73 CDH4 CDKL1 CEACAM6 CEBPZ CELF1 CENPF CENPP CEP112 CERS2 CERT1 CHD4 CHD6 CHD9 CHEK2 CHST11 CLTC CLTCL1 CNOT2 COA1 COL4A2 COPA CRY1 CSE1L
CTCF DCAF10 DCAF7 DCBLD2 DCLK2 DCP1A DCTN4 DDX60L DENND5A DEPDC1B DFFA DHCR7 DHDDS DIAPH3 DIS3L DNAAF5 DNAJC5 DNM2 DOCK10 DSG2 DST DSTN DYNC1H1 ECPAS EEF2
EFTUD2 EGFR EHD2 EIF2AK2 EIF3H EIF4B EIF4G1 ELAC2 ELOVL5 EMP2 ENAH EPB41L1 EPB41L2 ERC1 EXT1 EYA4 EZH2 FAM120A FAM3C FBXL5 FBXO11 FGD6 FLNA FLNB FLOT2
FOXM1 FTL FXYD5 G3BP2 GANAB GAPDH GLG1 GLI2 GLIS3 GLS2 GNPDA1 GOLGA3 GPC1 GTF2F2 GTF2I GTSE1 GULP1 H3-3B HERC2 HLA-E HMGA1 HNRNPA3 HSP90AA1 IARS1 IFFO2
IGF2BP1 ILK INPP4B IPO5 IQCB1 IQGAP1 IREB2 ISG20L2 ITFG2 ITGB1 ITGB3BP ITSN2 JAG1 KARS1 KAT6B KDM6A KIAA0753 KIAA1549 KIF14 KIF18B KIF21A KIRREL3 KMT2A KNTC1 KPNA4
KRIT1 KRT18 KRT19 KRT7 KRT8 KSR1 KTN1 LAMB1 LIN9 LONRF2 LRRC59 LRRFIP1 LSG1 MACF1 MAGI3 MAP1B MAP2K1 MAP3K14 MAP3K2 MAP4 MAP4K3 MAP7 MAPRE2 MARK3 MAVS
MBD4 MBNL1 MCFD2 MCM8 MCMBP MED13 MED13L MFHAS1 MGST1 MICAL3 MIS18BP1 MKI67 MLLT3 MMP7 MPG MPHOSPH9 MPZL1 MRPL1 MSH6 MTDH MTPN MUC5AC MYADM MYO10 MYO19
MYO1E MYO9B N4BP1 NBEAL1 NCAPD2 NCKAP1 NCOR2 NETO2 NF1 NHLRC2 NONO NPM1 NPTN NR2F2 NR3C1 NRCAM NRF1 NRIP1 NSD2 NT5C2 NT5C3A NT5DC1 NUB1 NUDC NUMA1
NUP107 NUP93 OPN3 OSBPL8 P4HB PA2G4 PAFAH1B3 PAIP2 PALB2 PALLD PAWR PCCA PCDH9 PCED1B PCM1 PDE1C PDE3A PDE7A PDIA6 PDSS1 PEX14 PFN1 PHF14 PHLDB2 PIF1
PITPNB PKM PKP4 PLCB4 PLEC PLEKHA6 PLEKHM1 PMEPA1 PNPT1 POLA1 POLA2 POLK POTEF PPARG PPIB PPM1G PPME1 PPP1CB PPP1R12B PPP1R15B PRELID2 PRKACB PRKCE PRKDC PRR11
PRR12 PRRC2B PRRC2C PSEN1 PSMB5 PSMB7 PSMD1 PSMD14 PTDSS2 PTK2 PTPN12 PTPRK PUM1 PUM3 RAB3B RAB8B RABL6 RAD23B RALGAPA1 RBM15 RBM6 RBMS1 RCC1 RCOR1 RHBDD2
RHOA RHOT1 RIPK2 RLF RNASE3 RNF10 RNF38 RNF43 RNFT2 ROBO1 RPF2 RPL12 RPL29 RPL37 RPL37A RPL4 RPS2 RPS27A RPS6 RSL1D1 RSRC1 RTN4 RTTN RUNDC1 RUSC2
RUVBL2 S100A10 S100A4 SAMD4B SBF2 SCD SEC23B SEC23IP SEC61A1 SEL1L SELENOI SEMA3C SERPINA2 SERPINE1 SERPINE2 SET SETD5 SFPQ SFTPA2 SH3RF1 SIK3 SIPA1L3 SLC12A2 SLC1A5 SLC25A2
SLC2A1 SLC35F2 SLC41A2 SLC6A6 SLC7A11 SLC7A5 SLC9A1 SLF1 SLTM SMG1 SNF8 SNRPB SNTB2 SNX6 SON SPTAN1 SRC STAT5B STEEP1 SUGP2 TAF15 TAF2 TANGO6 TEAD1 TES
TEX10 TGFB2 TGFBI TGOLN2 TKT TLK1 TM4SF1 TMBIM6 TMEM230 TMEM248 TMEM41B TMPO TMSB10 TMX1 TNFRSF10A TNFRSF21 TNS3 TOP1 TOP2A TPI1 TPM1 TPM3 TPR TPX2 TRA2A
TRAK1 TRAP1 TRAPPC12 TSPAN3 TSR1 TUBA1B TUBB4B TXN2 TYW1 UACA UBA2 UBE2G1 UBE2S UBE3A UBR5 UGCG UPF2 USP34 USP47 USP49 USP53 USP6NL USP8 VCP VEGFB
VIM VMP1 VOPP1 VPS13A VPS13B VPS72 WAPL WASF2 WDFY1 WDR43 WDR45B WDR62 WDR7 YWHAB YWHAZ ZBTB38 ZBTB44 ZFAND3 ZNF367 ZNF518A ZNF592 ZNF703 ZRANB3 ZSWIM6

Down-regulated or lower (499):
AATF, ABCC2, ABCC3, ABHD18, ACSS2, ADAM17, ADAM9, ADAMTS10, ADCY8, AFTPH, AGAP1, AHCYL1, AHCYL2, AHI1, AK4, AKAP12, AKR1C2, AKT3, ALDH1A1, ANAPC5, ANK3, ANKRD44, ANKS1B, ANXA4, AP2B1,
APP, ARB2A, ARF4, ARHGAP12, ARHGAP18, ARHGAP26, ARHGAP32, ARHGEF28, ARL4C, ASAP1, ASPH, ATE1, ATP2A2, AVL9, BAZ1B, BCAS3, BCL2L1, BICDL1, BIRC6, BLVRB, BMPR1B, BPTF, BRF1, BTG1, CACNA1D,
CADM2, CALD1, CAMKK2, CCDC57, CCDC91, CCND3, CCSER2, CCT3, CD44, CD46, CDK8, CDKAL1, CEP128, CGGBP1, CHEK1, CKAP4, CLASP2, CLASRP, CLEC16A, CLIP2, CLU, CMSS1, CNOT11, CNTLN, CNTN1,
CNTNAP3B, COBL, COG5, COL4A3, CP, CPEB4, CPLANE1, CPQ, CPT1A, CRADD, CREM, CRTC3, CSGALNACT1, CST3, CSTPP1, CTNNA1, CTSA, CTSD, CTSL, CUTA, CUTC, CUX1, CYB5B, CYP24A1, CYSTM1,
DAPK1, DDX3X, DDX46, DENND11, DENND4A, DENND5B, DHRS3, DIAPH2, DIPK1A, DNAH14, DRAM1, EHBP1, EHMT1, EIF4G2, EIF4G3, ELF2, ELL2, ELMO1, ENOSF1, EPS8, ERC2, ETNK1, ETV4, EVA1C, EXOC6,
EYA3, FAF1, FAF2, FAM107B, FAM133B, FAM135A, FAM161A, FAM168A, FARP1, FARP2, FBXO34, FCGBP, FGA, FGG, FHL2, FKBP5, FMNL2, FN1, FOSL1, FOXP1, FRMD3, FTO, GAB2, GCC2, GDNF,
GEN1, GINM1, GIT2, GLYR1, GNA12, GPATCH8, GPCPD1, GPX2, GRAMD1A, GRAMD1B, GRB2, GTF2IRD2B, HDAC8, HDLBP, HERC1, HIF1A, HIP1, HIPK2, HIPK3, HKDC1, HP1BP3, HSPA9, HTATSF1, IFT52, IFT88,
IGF1R, IGFBP3, IL6ST, INO80, IQGAP2, ITFG1, ITGB5, JAK1, JARID2, JPT1, KANK1, KDM2A, KIAA0319, KIF13B, KIF3A, KIFC3, KLHL24, KMT2C, KYNU, LARS2, LATS1, LDLR, LGR4, LHFPL2, LIMD1,
LIMK1, LITAF, LMBR1, LMTK2, LOC112694756, LPGAT1, LRBA, LRCH3, LRMDA, LRP10, LRRC28, LRRK1, LRRK2, LTBP1, LTBR, LUC7L3, LYPLA1, MAGI2, MAML3, MAP3K20, MAPK6, MAU2, MBD5, MCU, MDM2,
MELK, METTL16, MFF, MFSD1, MICU2, MKLN1, MLLT10, MLPH, MON2, MPRIP, MROH1, MRPS35, MRTFA, MSI2, MTUS1, MUC5B, MVP, MYCBP2, MYLK, MYO15B, MYO1D, MYO5A, NAA25, NAP1L1, NCEH1,
NCKAP5, NCOA2, NCOA3, NCOR1, NDUFS8, NEDD1, NEDD4, NEK9, NFAT5, NFE2L2, NFIB, NFX1, NHSL1, NIPSNAP2, NLK, NOSTRIN, NPAS2, NPC1, NQO1, NR4A2, NRP1, NUCKS1, NUP160, OLA1, OPA3,
OSGIN2, OTUD5, PAFAH1B1, PAN3, PAPOLA, PAPPA, PAPSS2, PAQR5, PBX1, PCBD2, PCDHB16, PCGF5, PCNX2, PCSK5, PDE10A, PDE1A, PDE4D, PDE8A, PDE8B, PDLIM5, PDS5A, PER2, PHIP, PIK3C2A, PIK3C2B,
PILRB, PLA2G4A, PLAUR, PLCD3, PLCH1, PLD3, PLEKHA5, PNISR, POGZ, PON2, POU2F1, PPP1R13B, PPP1R9A, PPP3CC, PREPL, PRKAG2, PROC, PROCR, PRPF40A, PRR14L, PSMA4, PSME4, PSMF1, PTEN, PTGR1,
PTPRJ, PTPRM, PTPRS, QTMAN, RAB2A, RAB6A, RAD54L2, RAP1GAP2, RAPGEF2, RARRES1, RB1, RB1CC1, RBFOX3, RBM28, RBM47, RBPMS, RELB, RFX3, RFX7, RHOF, RHPN2, RIC8B, RILPL1, RIOK3, RNF145,
RNF19A, RNF216, RNF217, RPL15, RPL28, RPL7A, RPLP0, RPRD2, RPS10, RPS16, RPS19, RPS21, RPS9, RPTOR, RTF2, SAP130, SCAF11, SCAMP1, SCFD1, SCMH1, SCN8A, SEC11A, SEC31A, SERINC5, SETX,
SGCE, SGMS1, SH3D19, SHANK2, SKIL, SKP1, SLC22A3, SLC23A1, SLC25A12, SLC25A13, SLC2A3, SLC35F5, SLC39A11, SLC3A2, SLC7A7, SLMAP, SMAD2, SMOC1, SMYD3, SNAP25, SNRNP200, SPATA6L, SPATS2, SPG7, SPRED2,
SPSB1, SQSTM1, SREBF2, SRSF4, STAG2, STAT3, STAU1, STK39, STX8, SUMF1, SYNJ2, SYT1, TACC2, TAOK1, TAOK3, TATDN1, TAX1BP1, TBC1D8, TBX18, TC2N, TCERG1, TCF12, TCF7L2, TENM3, TESC,
TFDP2, TFPI, TGM2, THSD4, THSD7A, TM4SF20, TMCC1, TMEM220, TMOD3, TNPO3, TNRC18, TNRC6B, TP63, TPCN1, TPM4, TPT1, TRAF3, TRERF1, TRIO, TRIP12, TSG101, TSLIG1, TTC3, TXNRD1, UBAP2,
UBE2D2, UBE2K, UBE3C, UBE4A, UBL3, UBR1, UGGT2, ULK4, USO1, USP33, USP36, USP54, USP9X, VKORC1L1, VPS13C, VPS54, VTI1A, WAC, WDR44, WDR81, WIPF1, WIPF2, WWC1, WWOX, WWP1,
WWTR1, XBP1, XPOT, YARS1, YBX3, YTHDF3, ZBTB4, ZBTB5, ZC3HC1, ZDHHC20, ZDHHC24, ZFYVE26, ZMYM4, ZMYM5, ZNF148, ZNF236, ZNF280D, ZNF407, ZNF532, ZNF609, ZNF638, ZNF644, ZNF704, ZNHIT1
